# Berberine (chloride hydrate)_SW1417

Organism: Homo sapiens
Source: Harmonizome dataset Tahoe Therapeutics Tahoe 100M Perturbation Atlas
Set type: drug perturbation
Association: gene-drug perturbation associations by differential expression of gene following drug perturbation
Measurement: gene expression by RNA-seq

Berberine (chloride hydrate) perturbation in SW1417 cell line (Tahoe Therapeutics)

Increased expression (100):
- PTPRN2 (protein tyrosine phosphatase receptor type N2)
- MAML2 (mastermind like transcriptional coactivator 2)
- NEBL (nebulette)
- AGAP1 (ArfGAP with GTPase domain, ankyrin repeat and PH domain 1)
- NFAT5 (nuclear factor of activated T cells 5)
- SDK1 (sidekick cell adhesion molecule 1)
- CEMIP (cell migration inducing hyaluronidase 1)
- FAT1 (FAT atypical cadherin 1)
- EHBP1 (EH domain binding protein 1)
- MGAT5 (alpha-1,6-mannosylglycoprotein 6-beta-N-acetylglucosaminyltransferase)
- ZBTB20 (zinc finger and BTB domain containing 20)
- IMMP2L (inner mitochondrial membrane peptidase subunit 2)
- ABTB2 (ankyrin repeat and BTB domain containing 2)
- VCL (vinculin)
- FNDC3B (fibronectin type III domain containing 3B)
- SMURF2 (SMAD specific E3 ubiquitin protein ligase 2)
- INTS6 (integrator complex subunit 6)
- PTPRK (protein tyrosine phosphatase receptor type K)
- NCEH1 (neutral cholesterol ester hydrolase 1)
- SLC12A2 (solute carrier family 12 member 2)
- GMDS (GDP-mannose 4,6-dehydratase)
- ZSWIM6 (zinc finger SWIM-type containing 6)
- SMAD3 (SMAD family member 3)
- MYO1E (myosin IE)
- SAMD4A (sterile alpha motif domain containing 4A)
- DCBLD2 (discoidin, CUB and LCCL domain containing 2)
- HIVEP2 (HIVEP zinc finger 2)
- CTBP2 (C-terminal binding protein 2)
- KCNH8 (potassium voltage-gated channel subfamily H member 8)
- NKD1 (NKD inhibitor of Wnt signaling pathway 1)
- CTNNA2 (catenin alpha 2)
- EXOC4 (exocyst complex component 4)
- ROCK2 (Rho associated coiled-coil containing protein kinase 2)
- CADPS (calcium dependent secretion activator)
- RAD51B (RAD51 paralog B)
- OSBPL10 (oxysterol binding protein like 10)
- PCSK5 (proprotein convertase subtilisin/kexin type 5)
- SNTB1 (syntrophin beta 1)
- IFRD1 (interferon related developmental regulator 1)
- PRELID2 (PRELI domain containing 2)
- LPP (LIM domain containing preferred translocation partner in lipoma)
- CDK13 (cyclin dependent kinase 13)
- ASAP1 (ArfGAP with SH3 domain, ankyrin repeat and PH domain 1)
- MAN1A1 (mannosidase alpha class 1A member 1)
- EGFR (epidermal growth factor receptor)
- ETV6 (ETS variant transcription factor 6)
- HDAC4 (histone deacetylase 4)
- DOCK4 (dedicator of cytokinesis 4)
- PDLIM5 (PDZ and LIM domain 5)
- RUNX1 (RUNX family transcription factor 1)
- ZBTB38 (zinc finger and BTB domain containing 38)
- NFIA (nuclear factor I A)
- NABP1 (nucleic acid binding protein 1)
- DLG1 (discs large MAGUK scaffold protein 1)
- PARD3B (par-3 family cell polarity regulator beta)
- NAV2 (neuron navigator 2)
- CDC42BPA (CDC42 binding protein kinase alpha)
- PICALM (phosphatidylinositol binding clathrin assembly protein)
- NEDD4L (NEDD4 like E3 ubiquitin protein ligase)
- RCOR1 (REST corepressor 1)
- UBE2E2 (ubiquitin conjugating enzyme E2 E2)
- CEMIP2 (cell migration inducing hyaluronidase 2)
- MALT1 (MALT1 paracaspase)
- SMAD2 (SMAD family member 2)
- SETX (senataxin)
- ZNF638 (zinc finger protein 638)
- PKP4 (plakophilin 4)
- UBASH3B (ubiquitin associated and SH3 domain containing B)
- AHNAK (AHNAK nucleoprotein)
- PCLO (piccolo presynaptic cytomatrix protein)
- TEAD1 (TEA domain transcription factor 1)
- ATXN1 (ataxin 1)
- MSI2 (musashi RNA binding protein 2)
- CPNE1 (copine 1)
- TBC1D5 (TBC1 domain family member 5)
- ADAM19 (ADAM metallopeptidase domain 19)
- OXSR1 (oxidative stress responsive kinase 1)
- TJP1 (tight junction protein 1)
- SYNE2 (spectrin repeat containing nuclear envelope protein 2)
- CTNNA1 (catenin alpha 1)
- TNFRSF21 (TNF receptor superfamily member 21)
- ZHX2 (zinc fingers and homeoboxes 2)
- VMP1 (vacuole membrane protein 1)
- GBE1 (1,4-alpha-glucan branching enzyme 1)
- BCL2L1 (BCL2 like 1)
- APLP2 (amyloid beta precursor like protein 2)
- TAS2R14 (taste 2 receptor member 14)
- NHSL1 (NHS like 1)
- UBAP2 (ubiquitin associated protein 2)
- CD55 (CD55 molecule (Cromer blood group))
- ARHGAP32 (Rho GTPase activating protein 32)
- PPP6R3 (protein phosphatase 6 regulatory subunit 3)
- SPTAN1 (spectrin alpha, non-erythrocytic 1)
- SLC20A2 (solute carrier family 20 member 2)
- SHB (SH2 domain containing adaptor protein B)
- YAP1 (Yes1 associated transcriptional regulator)
- EIF4G3 (eukaryotic translation initiation factor 4 gamma 3)
- USP34 (ubiquitin specific peptidase 34)
- PATJ (PATJ crumbs cell polarity complex component)
- TCF7L2 (transcription factor 7 like 2)

Decreased expression (100):
PTMA, FTL, GAPDH, TMSB10, RPS6, PABPC1, RPL12, B2M, CTNNB1, RPS3, GOLGA4, EIF1, RPLP1, RPL35A, TPT1, RPL23, RPS13, RPS12, EPCAM, UBC, LOC102724023, RPLP2, RPS21, KRT18, RPL37A,
RPS19, CST3, RPS27A, RPL18, RPL28, ELF3, RPL32, GSTP1, PSMA7, RPL19, PPDPF, S100A6, RPS25, CALM2, RPS8, ARL6IP1, RPL8, RPS5, MATR3, KRT8, HSP90AB1, S100A10, RPL26, RPS11, YWHAZ,
ACTG1, RPL31, RPS2, TMSB4X, NAMPT, NPM1, H3-3B, RPL36, ZNF292, RPL37, H1-0, LOC112694756, KMT2E, RPL11, PERP, RPS17, RAB1A, RPS14, SQSTM1, RACK1, PLAUR, RPL13A, RPL15, EEF2, GARS1,
RPL36A, RPL34, RPL7A, RPLP0, RAD21, PRRC2C, YWHAB, KRT19, ATP5F1E, GPRC5A, NUCKS1, TAX1BP1, HSP90B1, RPL30, RPS29, RPL17-C18orf32, SEPTIN7, RPS15, RPS16, CCND1, RPL27A, HSPA5, RHEB, TRA2A, RPS27
